# CPC006 MCF7 6H-akt inhibitor x-24.0

Organism: Homo sapiens
Source: Enrichr library LINCS L1000 Chem Pert
Set type: genes differentially expressed after treatment with a drug or compound
Resource: https://clue.io/

Up-regulated or higher (25):
- CA12 (carbonic anhydrase 12)
- HIGD2A (HIG1 hypoxia inducible domain family member 2A)
- GPER1 (G protein-coupled estrogen receptor 1)
- EP400 (E1A binding protein p400)
- CYP3A43 (cytochrome P450 family 3 subfamily A member 43)
- DSG2 (desmoglein 2)
- NAXD (NAD(P)HX dehydratase)
- CLTA (clathrin light chain A)
- NOTCH1 (notch receptor 1)
- CDC20 (cell division cycle 20)
- ELP4 (elongator acetyltransferase complex subunit 4)
- AMZ2 (archaelysin family metallopeptidase 2)
- AMT (aminomethyltransferase)
- CLEC4A (C-type lectin domain family 4 member A)
- BID (BH3 interacting domain death agonist)
- AQP1 (aquaporin 1 (Colton blood group))
- CIZ1 (CDKN1A interacting zinc finger protein 1)
- FRS2 (fibroblast growth factor receptor substrate 2)
- BATF (basic leucine zipper ATF-like transcription factor)
- CLASP2 (cytoplasmic linker associated protein 2)
- CACYBP (calcyclin binding protein)
- CHRDL1 (chordin like 1)
- CDC45 (cell division cycle 45)
- CR2 (complement C3d receptor 2)
- BHLHE40 (basic helix-loop-helix family member e40)

Down-regulated or lower (7):
HAX1, INPP1, CACNA1I, DNASE2, ESRRA, RRN3, CD8B
